Set: Ncoa3 KD mouse GSE50017 sample 1712
Species: Mus musculus
Database: Enrichr library Gene Perturbations from GEO
Study: GSE50017
Set type: genes differentially expressed after knockdown, knockout, mutation or overexpression of the named gene
Resource: http://www.ncbi.nlm.nih.gov/geo/

Up-regulated or higher (270):
Vwa5a, Tmprss11f, Fndc3c1, Fam13a, Dhrs7, Cyp3a16, Gpx6, Ca4, Oasl2, Naaa, Ctsc, Cdhr1, Lipa, Podxl, Zfp280c, Ucn2, Psme2, Ahnak2, Gbp3, Lefty2, Pycr2, Ifnl3, Cldn4, Or10d4b, Atp8b3,
Eomes, Pdlim3, Ptpn13, Sgpp1, Nox4, Tspan5, Otx2, Iqgap1, Rab25, Rasgef1b, Thbs1, Stk32a, Fetub, Krabd5, Irgm1, Pla2g7, Ocln, Parp12, Slc9a7, Hs6st2, Lrp2, Aqp11, Stx7, Hipk3, Thy1,
Pitx2, Mael, Il1r2, Krtap3-2, Nrk, BC016548, Il10rb, Mir218-2, Lox, Sytl3, Gli3, Nlrc4, Lamb1, Jade3, Sectm1b, Selenop, Ppp4r4, Dsp, Serinc5, Klhl4, Fhl3, Stfa1, Rasef, 4930544G11Rik, Cyp4a12a,
Cxcl10, Lrrc55, Atp10a, Slc26a2, Psme2b, Txnip, Plekha2, Ccdc136, Fgf5, Ms4a4d, Cckar, Anxa1, Mir505, Slc18b1, Ifit1, Tapbp, Susd4, Hivep2, Slc27a2, Hsd17b7, Pdzd2, Ddr1, Sox11, Adgrg1, Tek,
Adamts6, Tmem43, Slc1a4, Slc40a1, Rnase1, Liph, Nap1l2, Gpx2, Zfp947, Ube2b, Tacstd2, Tmt1a3, Trim12a, Atp8b1, Sorbs2, Agtr2, Mir412, Palld, Cnn1, Sh3rf2, Zfp36, Kcnk1, Rassf3, Kctd12b, Rnu5g,
Tmem63a, Furin, Cd47, Wls, Stard13, Cgn, AI606181, Unc5b, Tspan7, Itgav, Tmem54, Klra4, Meioc, Dym, Krt20, Trim12c, Trpc1, Gbp2, Sox4, Csrp1, Pabpc4l, Mlkl, Erbb3, Shroom2, Pla2g4a,
Six1, Myadml2, Lef1, Sec23b, Or5an6, Gstm3, Serpinb9, Tox3, Rasgrp3, Pde1b, Krt17, Ddit4, Casp6, Trim67, Prss8, Pcdhb1, Cox8c, Arhgdib, Prnd, Pgbd1, Gbp7, Neu4, Krt19, Htr2b, Maip1,
Pxdn, Mmp2, BC051076, Patj, Cldn1, Cachd1, Hmgcll1, Mtmr11, Cbr3, Mal2, Ggact, Tead3, Enpp2, Inhba, Tmem98, Igsf9, Gpm6a, Usp44, Smc2, Glrx, Rhbdf1, Psmb8, Hsd3b1, 4930560O18Rik, Irf1,
BB014433, Hsdl2, Ankrd1, Flnc, Pdlim5, Atp5pb, Rab15, Lzic, Or11h6, Tes, Pnpla2, Med12, Dusp4, Acrv1, Plet1, Pld2, Thsd7a, Cyp51, Pglyrp3, Ap3b2, Ahnak, Vrtn, Sdc1, Nxpe3, Triqk,
Cysltr1, Elmo1, Ripk4, Nek7, Lefty1, Or2y7, Slc17a5, Pcdhb21, Igf1r, Pfkm, Lysmd3, Zfhx3, Thrb, Adap2, Rhd, Egln3, Pou3f1, Chst15, Prkcb, Kcnh3, Armcx3, Plaur, Kif21a, Mmp20, Mmp25, Irs4,
Sesn3, Gbp2b, Sdc4, H2-M10.3, Igkv5-43, Gpr6, Try10, Dtx3l, Amot, H2-M10.2, Zfp608, Pwwp2b, Aplnr, Fzd2, Il17rd, Sall2, Sv2a, Pim2, Nqo1

Down-regulated or lower (330):
1700024J04Rik, 1700072H12Rik, 1810010H24Rik, 2410137M14Rik, 2810408M09RIK, 9330159F19Rik, Aard, Abca1, Abcg5, Abhd1, Abtb3, Acad11, Accsl, Acsbg3, Actn3, Adamts14, Adap1, Adcy1, Adgrb1, Adgre5, Adgrg6, Adipoq, AI427809, Ajap1, Ak4,
Aldh3b3, Ankrd45, Ap3m1, Apcdd1, Hap1, Aqp3, Arhgef26, Ark2c, Atp11a, Atp1b2, Bbs1, BC021614, BC089491, BC094916, Bcat1, Bcl3, Bicral, Bmp4, Brca2, C330024D21Rik, Calcoco2, Catip, Catsperz, Cavin4, Ccdc171,
Ccdc3, Ccnd2, Cd37, Cdh12, Cdyl2, Ceacam1, Cenpm, Cep57l1, Cfap206, Cfap68, Cggbp1, Chrna9, Clgn, Clock, Cnpy1, Cobl, Coro2b, Cox20, Cphx1, Cplane2, Crtac1, Crygd, Cybb, Cyp2b23, Cyp7b1,
Cyyr1, Dcaf12l1, Ddc, Ddr2, Dglucy, Dmgdh, Dnajc6, Dpp4, Dzip3, Edil3, Edn1, Eif1ad6, Eif1ad7, Emp1, Epb41l4a, Epha4, Epop, Eras, Esrrb, Erf, Etv4, Exog, Fam81a, Fancd2, Fancm,
Fgf17, Fgf18, Fzd5, Gabbr1, Galnt14, Ganc, Gca, Gfod1, Gfpt2, Gjb3, Gjb4, Gli2, Glod5, Gm16497, Gm3579, Gm5424, Gna14, Gnal, Gnat1, Got1l1, Gpr83, Gsta3, H19, H1f0, H2-M5,
H60b, Hal, Hck, Hes1, Hhip, Hipk4, Hspb8, Ifi213, Igsf21, Ing1, Inhbb, Inpp5a, Insyn2b, Islr2, Itga9, Itgb7, Jam2, Jpt1, Kdelr3, Khdc1a, Khdc3, Kit, Klf1, Klf12, Klf2,
Klf4, Klk1b22, Krtdap, Lifr, Lix1, Lonrf1, Lonrf2, Lrfn3, Lrrc2, Lrrc34, Ly6a, Ly6c1, Ly75, Magea14, Map3k3, Marveld1, Mc5r, Mcc, Med21, Meis2, Mela, Mep1b, Mfsd12, Mgat4a, Mgat4c,
Mical1, Mir19b-1, Mir20a, Mir380, Mir669c, Mir675, Mmd, Mobp, Mok, Mras, Msantd5f10, Msc, Mtcl3, Mylpf, Mymx, Mypn, Ncam1, Ncoa3, Necab1, Necab2, Ninl, Nkain4, Nkx2-9, Nmnat2, Nr0b1,
Nr5a2, Ntn1, Nuak1, Oas1a, Oas2, Or1j12, Or2ah1, Or4k39, Or5ak23, Or5w22, Or6b6, Or8g2, Padi2, Parm1, Parvb, Pax8, Pcsk1n, Pcsk6, Pepf, Phf19, Pitpnc1, Pknox2, Pla2g4e, Porcn, Prdm14,
Prkar2a, Prkch, Prmt8, Prss41, Psg28, Pstpip2, Ptch2, Ptprz1, Pmp22, Rab6b, Rac3, Rad9b, Rbm12b2, Rbm31y, Rdh18-ps, Rfng, Rfx4, Rian, Ribc1, Ric8b, Rnf39, Robo4, Rsph4a, Rxra, Saa4,
Samd5, Samd9l, Scgb3a1, Scmh1, Sema5b, Septin1, Serpinb6c, Sesn1, Sfrp1, Sgk2, Sh3gl2, Shisa7, Sik1, Slc15a1, Slc25a20, Slc27a5, Sat2, Slc47a1, Slc52a3, Slc6a1, Slc6a20b, Slc7a8, Slc9b2, Smad6, Smyd1,
Snai3, Spata22, Spata31d1a, Spats1, Spdyaos, Spink1, Spink10, Spry4, St8sia1, St8sia6, Stmn3, Susd2, Syce1, Sync, Syndig1, Tamalin, Tbx3, Tcl1, Teddm3, Tenm4, Tet2, Tgfb2, Tgfbi, Tle5, Tmeff1,
Tmem106a, Tmem64, Tmod4, Tnfsf13, Trf, Trps1, Tshr, Ttll6, Tubb3, Ubxn11, Ulk1, Vegfa, Vegfc, Vmn1r159, Vmn2r15, Vstm2a, Wsb2, Zc3h12a, Zc3hav1, Zeb1, Zfhx2os, Zfp442, Zfp473, Zfp553, Zfp583,
Zfp654, Zfp759, Zfp85, Zfp934, Zfy1
